Organism: Homo sapiens
Source: Enrichr library LINCS L1000 CRISPR KO Consensus Sigs
Set type: genes differentially expressed after knockdown, knockout, mutation or overexpression of the named gene
Resource: https://maayanlab.cloud/sigcom-lincs/#/Download

Up-regulated or higher (242):
ACVR2A ADAM8 ADM AHNAK2 AKAP9 AKIRIN1 AMDHD2 ANO10 AQP3 ASAP2 ASB13 ATF3 ATP6V1F BAMBI BBOX1 BBX BCL2A1 BID BIK BIRC2 BLNK BPHL BRD2 BTG1 BUD31
CA2 CALML3 CALML5 CCDC85B CCNL1 CD36 CD52 CD69 CD79A CD79B CD83 CFB CHAC1 CHP1 CLCA2 CLDN10 COG7 COX7A2L CRIP1 CRIP2 CST6 CSTA CTSA CUTA CXCL8
CYBA DDIT3 DEFA4 DEFB1 DGKZ DNAJB1 DNAJB9 DNAJC15 DSP DUSP1 DUSP2 ECM1 EMX2 ERMP1 ETFB EVI2A FADS3 FAP FCMR FCN1 FKBP11 FOXC1 FTH1 G0S2 GALNT3
GNAS GOLGA8A GPNMB GPR137B GPX1 GREM1 GRK2 GSN HERC6 HLA-A HLA-B HLA-C HLA-F HMGA1 HSPA1A HSPB1 HTATIP2 IDH2 IDI1 IFI27 IFI44L IFI6 IFIH1 IFIT1 IFITM3
IL1RN INPP5F INTS6 IRF7 ISG15 ISG20 KDELR3 KLF2 KLF4 KLF6 KLF9 KLHL24 KRAS KRT14 KRT16 KRT17 KRT23 KRT5 KRT6A KRT6B LILRA4 LOX LTF MAFB MAP1LC3B
MAP4K4 MAP7 MBP MEF2A MEIS1 MFAP3L MGMT MICA MLF1 MMP9 MOSPD1 MPHOSPH8 MSLN MUC5AC MX1 NEU1 NFKBIE NNMT NPTXR NR1D2 NVL OSBPL1A OSER1 OXA1L PCK1
PCNA PDP1 PER1 PERP PEX16 PHACTR1 PHF11 PHYH PILRB PITX1 PLAAT3 PLEKHF2 PLK2 PLK3 PPP1R15A PPP1R1A PRG2 PRKACB PRR7 PRSS21 PSCA PSMB8 PSMB9 PTX3 RAB17
RBP4 RCAN1 RGCC RGS1 RGS2 RGS4 RHCG RND1 RNH1 RPL10 RRAGD RXYLT1 S100A2 S100A7 S100A8 S100A9 S100P SAT1 SCGB2A1 SCGB2A2 SERPINI1 SGK1 SH3BGR SH3YL1 SIK1
SIX2 SLC1A1 SLC38A1 SLC38A2 SLC44A4 SLPI SOSTDC1 SPAG4 SPRR3 STEAP1 STK10 STX7 SUGCT TACSTD2 TAP1 TBC1D8 TCEAL9 TCL1A THBS1 THBS2 TIMM22 TMEM45A TNFAIP3 TOB1 TRIM29
TRPS1 TSPAN1 TSPO TUBA1A TUBB2A TXNDC9 UBE2L6 VAV3 VCAM1 WIPI1 YBX3 YPEL5 ZCCHC2 ZIC1 ZNF331 ZNF451 ZNF91

Down-regulated or lower (245):
ABAT, ABCC3, ABCG2, ACKR1, ACTG2, ADGRE1, ADGRF5, ADGRG2, ADGRL2, ADGRL3, ADI1, ADORA2B, AGR2, AHCYL1, ALDH1A2, ALOX15B, AMIGO2, ANKRD10, AOC1, APLNR, APOLD1, ARG2, ARID1A, ASCL1, ASPM,
ATP10B, B4GALT6, BCAM, BCHE, BEX1, C1QA, C1QB, C7, CADM1, CALB1, CALCA, CALCB, CANT1, CARM1, CASP10, CAV1, CCDC86, CCNB1, CCP110, CCR2, CD38, CD55, CD86, CD93, CD96,
CDC42EP3, CDH17, CEACAM1, CEACAM5, CEACAM6, CEACAM7, CFI, CHST2, CISH, CLCA1, CLDN5, CLIC5, CNN3, COL14A1, COL4A6, COLEC12, CPM, CPOX, CSGALNACT1, CTSZ, CYP1B1, DCHS1, DCPH1, DEFA5, DEFA6,
DENND4A, DEPDC1, DHRS2, DKK1, DLC1, DMD, DPYD, DPYSL3, DUOX2, EDNRB, EIF4G1, EPHB2, EXOC7, FABP1, FABP7, FBP1, FCGBP, FEZ1, FMOD, FRZB, FXYD5, FZD5, GALC, GALNT10, GAREM1,
GCLM, GCNT3, GIMAP6, GLS, GPA33, GPR171, GPRC5A, GPX2, GREB1, GRK5, HEPH, HHEX, HOMER1, HOXB6, HOXB7, HPGD, HSPB8, ICMT, ID2, IGF1, IGFBP2, IGFBP5, IL13RA2, IL27RA, IL2RA,
IPO5, IQGAP2, KANK2, KCTD14, KIF18B, KLK11, KPNB1, LEF1, LGALS3BP, LGALS4, LGR5, LMNB1, LMO3, LPCAT1, MAGEA12, MAGEA3, MAGEA6, MALL, MAOA, MCCC2, MERTK, MET, MEX3D, MFAP4, MFHAS1,
MGLL, MGP, MMP12, MMP2, MSX1, MTUS1, MYH11, NDNF, NECTIN3, NEFH, NES, NFATC3, NFE2L3, NID1, NKX2-1, NLGN4X, NLRP2, NOVA1, NRCAM, OGN, OGT, OLFM4, P2RY14, PARM1, PBX1,
PBX3, PCP4, PCSK5, PCTP, PDGFD, PEG10, PIP5K1B, PLA2G2A, PLAC8, PLAGL2, PLS1, PLS3, PNMA2, PON3, PRDX2, PSMD11, PTGIS, RAB33A, RBM47, RGS17, RGS5, RNASE1, RNF19B, RPS6KA3, RPS6KA5,
S100A6, SALL2, SEC14L1, SERINC5, SERPINB9, SFRP1, SLC39A6, SNAP25, SNX10, SNX7, SOCS1, SOD3, SPTBN1, SSX1, STON1, STS, SUB1, SV2C, SYT1, TAF4B, TBX2, TENT4A, TFF3, TFPI, TFPI2,
TGM2, TIMM9, TMEM100, TMEM176A, TMEM176B, TMEM35A, TMSB15A, TNS1, TNS3, TPBG, TRAT1, TSPAN7, TSPAN8, VSIG4, VWF, XPO7, YWHAE, ZBED2, ZNF217, ZNF589

Set: GABRR2
